Organism: Homo sapiens
Source: CM4AI KOLF21J CRISPRi Gene Perturbation Atlas, Harmonizome

Up-regulated genes (245):
AADACL4, ACIN1, ACSM2A, ACTR10, ADARB2, AKR1B1, ALAS1, ALG10B, AMHR2, ANKRD34B, ANKRD7, ANP32A, ANTXR2, APOC2, APOL1, ARMCX3, ARRDC1, ASGR2, ATG101, BANK1, BHLHA15, BIRC7, BOC, BRD2, C11orf98,
C15orf62, C1orf162, C2CD4A, CA12, CALHM5, CAMK2B, CAPSL, CASP10, CCDC17, CCDC177, CCL25, CD19, CD34, CD3D, CD6, CDKN2C, CEACAM21, CENPE, CGA, CHAD, CLEC19A, CNTNAP4, COA1, COCH, COLEC10,
CPLX2, CSF1R, CST1, CTAGE9, CTSF, CXCR5, DAPK2, DCPS, DCST2, DIS3, DMRT1, DMXL1, DNAJB1, DSC1, DYNLT4, EBI3, EFCAB9, ENTPD3, EPC1, EPGN, ERVV-1, ESPNL, ETV4, FAIM2, FAM124A,
FAM187B, FAM90A24, FHAD1, G6PD, GBA2, GC, GCM2, GDF11, GFI1B, GJB2, GJC1, GPX6, GSTT2, H1-8, H2BW2, H4C12, HIC1, HIPK1, HLA-C, HM13, HNF1B, IL10RA, IL12B, IL17C, IL17D,
IL1R2, INTS6L, ITGBL1, IZUMO4, JCHAIN, KCNJ4, KCNV1, KIF13B, KLK4, KLLN, KRT17, LEP, LHFPL2, LHX2, LMO1, LPO, LRFN1, LRIT3, LRRC70, LRRC72, LTF, LY6G6D, LY6K, LY6S, LYN,
MAGEA2, MAL, MCHR1, MED31, MMP3, MNAT1, MROH5, MRPL48, MS4A18, MS4A4E, MT1M, MUCL1, MYBPHL, MYF5, MYL4, MYO1G, MYOM2, NANOGNB, NANOS1, NCDN, NCR3, NDUFB11, NDUFS2, NLRP4, NLRX1,
NPFF, NTF3, NUDT19, OLFM4, OR1A1, OR2A1, OTOG, OTUD6A, PAX6, PCP2, PECAM1, PHF24, PMP2, POPDC2, PRPH, PRR27, PRSS21, PUM2, PYDC5, QNG1, RARB, RBMS1, RD3, RLBP1, RMP24,
RPL12, RPS11, RTBDN, SCNN1D, SELE, SERINC1, SERPINA11, SERPINC1, SERPIND1, SHISA8, SIL1, SLC12A3, SLC17A2, SLC22A13, SLC25A17, SLC25A34, SLC35E4, SLC38A1, SLC39A2, SLC40A1, SLC41A3, SLC45A4, SLC46A3, SLC7A14, SLC7A8,
SLFN11, SNAI2, SORD, SP7, SP9, SPACDR, SPAG8, SPINT4, SPMIP5, SSTR3, STC1, STOX2, TAP1, TARM1, TBX22, TCEA3, THRSP, TLDC2, TMC3, TMEM100, TMEM150B, TMPRSS11F, TMPRSS7, TOR1B, TPRA1,
TREX2, TRIM55, TRIM9, TRPC5OS, TRPV3, TXNDC8, UBXN10, UGT2B7, VPS50, VSIR, VSX2, WDR64, WFDC10A, XCL1, YIPF5, ZBTB46, ZG16, ZNF347, ZNF491, ZNF625

Silenced gene: ZSCAN20
